Organism: Homo sapiens
Source: Enrichr library Sciplex Drug Perturbation Signatures 2025
Set type: genes differentially expressed after treatment with a drug or compound
Resource: https://jaspar.elixir.no/

Up-regulated or higher (499):
CNOT4, UBXN4, MED27, SLC7A1, EXOC6B, PCDHB16, ATP6V0A1, MAP7, CDK7, CHORDC1, BAIAP2L1, LRP10, PSMD2, RPRD1B, GGNBP2, KIF2A, ATXN2, XPO1, PPP2R2A, RPL8, BTBD9, PFDN4, SLC31A1, RHBDD3, FTSJ3,
KPNA1, VCP, EDF1, GART, N4BP2L2, SLC38A6, NUMB, DOCK9, NQO1, BIRC6, RIMS2, ITPKC, UBR3, TTC1, BUD31, IDE, RAB6A, DSTN, STARD7, FNDC3B, RACK1, GSR, DYNC1H1, AFF1, SLC20A2,
SCPEP1, ARPP19, RBCK1, MKLN1, BICD1, DNAJC5, RNASE3, TAOK1, SAMD8, GPX3, OSGIN1, TTLL7, RASAL2, PTK2, SEC61A1, NCKAP1, RBM15, LHFPL2, MROH1, SLMAP, PSMC3, SQSTM1, PSMA3, CCDC32, RNF24,
YWHAG, S100A10, CYRIB, GCLC, ASAP1, ATP6V0D1, DNAJB1, EXOC7, DNAJC2, RPL15, ULK1, CTNNA1, RTN3, TRPC4AP, VPS53, CAMK2G, GAN, SDC4, CLU, SWI5, MUSK, SNTB2, GLG1, MYO1B, RB1CC1,
PSMB7, PPP2R2C, PRDX1, SEM1, FXR1, TEAD1, PSMA7, DIAPH1, SIPA1L1, GABPB1, HSPA1B, FAF2, SNX29, MICU1, SARS2, ZMIZ1, COP1, NFAT5, RNF213, RPS6KB1, DYNLL2, VDAC2, BAG3, HECTD4, MED13,
SETD5, TRIM37, AARS1, DNAJB14, GTPBP4, TAX1BP1, SERINC1, PIR, LOC112694756, SH3KBP1, MRTFA, UBL4A, MARK3, PPP1R13B, GNGT1, MGST1, NCOA3, ERC2, MAP1B, NIBAN1, UNKL, SCYL2, UVRAG, CPEB4, BASP1,
GLYR1, ECPAS, ATP6V0E1, PCYT1A, HELZ, BCAP31, PSMD11, NEBL, SLC3A2, EIF3B, LLGL2, NIBAN2, STK10, KTN1, VMP1, ADPGK, NPLOC4, MAP4K5, SNX4, RRBP1, NUDT5, PHACTR2, RPS3, SHARPIN, UBE2K,
NSMCE2, LRRC41, RPS12, DNM1, ERN1, PGRMC1, SCARB2, PTGES2, CDC42BPA, HM13, ZNF791, WDR26, GRB2, HERC2, UBE2H, HSPA9, HSPH1, MYO5A, UBR2, PAWR, NPEPPS, ATP9A, UBE4A, MSRB1, DHX32,
LGALS12, TEX2, RPL18, DCAF5, PSMD8, STRN3, CLASP1, RYBP, XPO6, PSMB4, ACTR3, SFXN5, SPIRE1, VEZT, LAMC1, GPATCH2L, GPHN, RORA, SACK1H, PAPOLA, CUL3, DST, WDR59, PUF60, PSMC4,
RPS27, YY1, DIP2C, NFE2L1, PSMB5, GOLGA3, HUWE1, PTGR1, PNPLA8, ATRX, PSMD12, LIN54, SSH2, KIF1B, RPN1, BRD2, USP32, CLDN4, KIF21A, PSMD1, MYT1, ZNF331, PSMD14, ATOSA, GOLGA4,
FHIT, ABHD3, UBC, RNF115, RTN4, PSME4, SESN2, LMTK2, MYH14, RUSC2, PHGDH, UBE2G1, IREB2, QPRT, SPATS2, TRIP12, STIP1, RNF216, CAMSAP2, ASAP2, GLO1, RAD9A, MAVS, NF1, SRGAP1,
CDR2, RPS14, UBE2O, UBE4B, EEF1A2, SLC7A11, MACO1, HDAC8, VPS26A, ZNF280C, RPL38, KPNA2, FTL, CCSER2, WDFY3, DPM1, TXN2, SERINC5, SBNO1, RRP12, SEL1L3, STYXL1, TBCA, TNRC6A, NDUFB9,
RPS17, TOP1, ATP6V1A, ZSWIM6, RALGAPA1, IFT43, DPP8, WWP1, FNBP1, RPL10A, ACAP2, TNKS, LARP1, SKP1, TUBB4B, GNAQ, PKM, AMBRA1, ZKSCAN1, SPTLC2, MAP4, MAP1LC3B, COPB1, TOM1L2, SERPINH1,
SHC1, CHD6, IL6R, ADRM1, SFTPA2, DYNC1I1, TNFRSF10A, DENND4C, PSMC5, TXNRD1, TRIO, TIAL1, ZNF148, CALM1, AAK1, UBR4, DENND1A, HSPA8, SH3D19, HIPK2, NAT8, PRDM2, HELB, JMJD1C, PXDN,
TLK1, SAMD12, TAOK3, PLEKHB2, PSMA2, CSNK2A2, ABR, GAPDH, RSL1D1, TFDP2, NXPE3, PPP1R12A, GHITM, ZFAND2A, ARHGAP44, PTPN11, RANBP2, NQO2, WIPI2, UBB, ATXN1, NDUFV3, DDX56, MAPK6, CYB5R1,
SPAG9, TTBK2, SLC7A5, YWHAZ, TMOD3, LPP, SPTBN1, UBE2R2, ABL2, ACYP2, TMEM59, ITGB5, UBQLN1, DLGAP3, HSPA1A, TRIM33, ELOF1, TSC22D2, ABCC3, COBLL1, NUP153, REXO2, ZFAND3, IGF2BP2, PARP4,
UBR5, LASP1, FLNA, USP8, NPC1, EIF5, LARP4, USP14, PSMA5, USP9X, HSP90AB1, GCLM, FAM219A, RBM14-RBM4, OAZ1, B4GALNT1, PSMA4, NAA25, DOCK5, CLIP1, FOSL1, TASOR2, ZFHX3, ARL8B, KCNAB2,
KDM2A, TMEM161A, EIF3I, NRDC, IARS1, SLCO3A1, LPIN2, SERP1, CTSD, HMOX1, CIZ1, HSPD1, TPD52L2, SMURF1, NAA20, CSDE1, GNPDA1, BLVRB, USP7, IQGAP1, RBM12B, MTDH, LRP8, AK1, JUP,
VWA8, CLTC, CTBP2, TUBA1C, IBTK, PSMD6, TNPO3, YWHAQ, HSP90AA1, PSMC6, RPS19, SYAP1, SUPT6H, SOD1, RAB10, NCOA2, HARS1, AHCYL2, FAM120B, VTI1A, ANXA2, ODR4, PRKCA, SLA2, CLTB,
ZFAND5, RNF114, STK4, INPP5A, PATJ, FTH1, YME1L1, NFE2L2, AKAP13, FNBP4, DDX27, MAN1A2, CCT3, KIAA0319, RPS8, MIA2, CPNE3, TSPAN9, NUFIP2, TAC4, SNX9, ENO1, ERC1, ZFR

Down-regulated or lower (498):
ABAT, ABCA12, ABHD18, ABHD2, ACACA, ACBD6, ACSL3, ACTG1, ACTN4, ADAMTS19, ADCY1, ADNP, AGAP1, AGR2, AHI1, AHNAK, AKAP1, ALCAM, AMZ1, ANKRD11, ANKRD27, ANKRD50, ANKS1B, APBB2, APPBP2,
APRT, ARB2A, AREG, ARHGAP24, ARL15, ARL3, ARMC9, ARSD, ARSG, ASCC3, ASPM, ASTN2, ATAD2, ATIC, ATL2, ATRNL1, ATXN7L1, BAZ1A, BAZ2B, BCAS1, BCAS3, BCAS4, BCL2, BLM, BMP7,
BMPR2, BPTF, BRCA1, BRCA2, BRI3BP, BRIP1, BRWD1, BSG, CA12, CACNG4, CADM1, CADPS2, CALCR, CALR, CANX, CAPN7, CBX5, CCDC170, CCND1, CCNI, CD24, CD81, CD9, CDH18, CDK6,
CDV3, CELF1, CELSR2, CEMIP2, CENPF, CENPP, CFAP44, CGGBP1, CHLSN, CKAP2, CLDN3, CLSPN, CLSTN2, CMBL, CMSS1, CNKSR3, COA1, COL18A1, COL4A5, CORO1B, CSNK1A1, CST3, CTCF, CTNND2, CTSH,
CUX1, CXXC5, CYBA, CYP1B1, CYP20A1, DAAM1, DCAF10, DCAF7, DCBLD2, DCDC2, DEK, DENND1B, DGKH, DHCR7, DHTKD1, DIAPH2, DLGAP5, DNAJB6, DNAJC22, DNM3, DNMBP, DOCK1, DSCAM, DSPP, E2F7,
ECE1, EEIG2, EIF3A, ELAPOR1, ELOVL6, ELP2, EMP2, ENSA, EPHA4, EPHA6, EPHA7, EPN2, ERBB3, ERBB4, ERGIC3, ESR1, EVL, EXOC6, EZR, FAM234A, FANCA, FANCD2, FANCI, FBP1, FBXL17,
FBXL20, FCHSD2, FGF12, FHIP1A, FLNB, FOXO3, FREM2, FUT8, FXYD3, FZR1, G3BP1, GATA3, GFRA1, GIPC1, GLCCI1, GLRA3, GNA14, GNAS, GPC6, GPRC5A, GREB1, GRHL2, GSE1, GTF2I, H1-10,
H2AJ, H3-3B, HACD2, HERC1, HHAT, HIF1A, HIP1, HIVEP3, HMCN1, HMGN1, HNRNPUL1, HS3ST3A1, HS6ST3, IDH2, IER5L, IFI27, IFI6, IFITM3, IGF1R, IGFBP4, IGFBP5, IGSF1, IGSF3, IMMP2L, INPP4B,
IRS1, ITGB4, ITPRID2, JAK2, JARID2, KANK2, KAT6B, KAZN, KIAA0319L, KIAA1958, KMT5B, KNL1, KRT18, KRT19, KRT8, LARGE1, LCORL, LETMD1, LGALS3BP, LMBR1, LONRF2, LPCAT1, LRBA, LRMDA, LRP1B,
LRP6, LRPAP1, LRRFIP1, LY6E, LYPD6B, MACC1, MAGI3, MALRD1, MAP3K1, MAP3K3, MAST4, MBNL3, MCM4, MDM2, MGA, MGMT, MGP, MKI67, MLEC, MSI2, MTSS1, MYBL1, MYO1D, MYO5C, MZT2A,
MZT2B, N4BP2, NAALADL2, NALF1, NBEA, NCAM2, NCAPD2, NCAPG2, NCKAP5, NECTIN2, NELFA, NEO1, NFATC2, NFATC2IP, NFIB, NMD3, NOS1AP, NPAS3, NR2F2, NRCAM, NRG3, NRIP1, NSD2, NUCKS1, NXNL2,
P4HB, PACS1, PARD3B, PARN, PBX1, PBX3, PCCA, PCDH7, PCLO, PCMT1, PCYOX1, PDE4D, PDIA6, PGCKA1, PGR, PHF14, PHF21A, PHPT1, PIGT, PIK3CB, PIK3R1, PITPNC1, PKIB, PKP4, PLCB1,
PLCB4, PLEC, PLEKHA7, PLOD2, PLXDC2, PMEPA1, POGZ, POLA1, POLG2, POLK, POTEF, PPDPF, PPIG, PPM1D, PPM1H, PPP1CA, PPP4R3A, PRKCI, PRKDC, PRLR, PRPF6, PRR11, PTBP2, PTBP3, PTMA,
PTMS, PTPN2, PTPRA, PTPRF, PTPRG, PUM2, QRICH1, R3HDM2, RAB31, RABGAP1, RABGAP1L, RAD51B, RALGAPA2, RANBP17, RARA, RASSF8, RBPMS, RDX, RERE, RHOBTB3, RHPN2, RMND1, RNF43, RPL12, RPL32,
RPL37A, RPRD2, RPS2, RPS21, RPS29, RPS6, RPS9, RXRA, SACK1B, SAMD1, SAPCD2, SCAI, SCARB1, SCCPDH, SCD, SCUBE2, SDCCAG8, SDK1, SEC11A, SEMA3C, SEPTIN6, SEPTIN9, SERF2, SET, SETD3,
SGCG, SH3BGRL, SHANK2, SHISA9, SIDT1, SIL1, SIPA1L3, SKA2, SLC24A3, SLC25A1, SLC25A21, SLC25A24, SLC25A25, SLC38A1, SLC38A10, SLC39A6, SLC44A1, SLC44A2, SLC6A14, SLC7A2, SLF2, SMARCC1, SMIM14, SMIM44, SMYD3,
SOX4, SPIDR, SPOPL, SPTSSB, SQLE, SRGAP2, SRPK2, SSR4, ST6GALNAC2, ST8SIA4, STAG2, STARD10, STARD13, STC2, STK24, STK39, STRBP, STT3B, SULF2, SUPT16H, SYNE2, SYNGR2, SYT1, SYT12, SYTL2,
SYTL5, TANC2, TANK, TARBP1, TBC1D5, TBC1D9, TCF12, TCF7L2, TET2, TFF1, TFF3, TFRC, TGOLN2, THADA, THBS1, THRB, THSD4, TIAM1, TK1, TLE1, TM7SF2, TMBIM6, TMCC1, TMEM150C, TMEM164,
TMPO, TMSB10, TMSB4X, TMTC2, TOP2A, TOP2B, TPX2, TRAPPC9, TRERF1, TRIM26, TRPS1, TTC3, TUBA1B, TUBB, TUG1, TXNIP, UBAP2, UBE2D2, UBE2Z, UBTD2, UGDH, UNK, USP25, USP37, VAV3,
VEGFB, VPS13B, VPS72, WASF2, WDHD1, WDR33, WWC2, WWOX, XBP1, XRCC5, ZBTB7A, ZFP36L2, ZHX3, ZIC1, ZMYM2, ZMYND8, ZNF107, ZNF703, ZNF804B, ZNRF1, ZNRF3, ZSWIM5, ZZZ3

Set: MCF7 FLLL32 10UM 24H
